CHEK2 knockdown 96h HT29
Homo sapiens, Enrichr library L1000 Kinase and GPCR Perturbations

Set type: genes differentially expressed after knockdown, knockout, mutation or overexpression of the named gene
Resource: https://clue.io/

Up-regulated or higher (300):
DNAJC4 CD68 HLA-F-AS1 MAMLD1 COQ4 ACTL7B ATP2B3 CNTN5 SEMA3D OPRM1 B3GAT3 LMO4 KLF17P1 YY1 HUNK MAP2K5 USP2 PKD2L2 APOL5 CACNG5 OR3A2 PTH1R TRPC3 TACR3 KCNK10
MRPS7 OR7A5 CCDC40 ENTPD6 SPATA1 DMP1 FOXI1 H2AC25 ADAMTS2 PCYT1B ABCD2 APAF1 PDE3A GJB3 KIAA1654 NRXN1 SOX11 FTSJ3 ERC2-IT1 RPL35 FMO6P HPR MSH3 KCNMA1 RGS6
CHST5 PIGF SIGLEC8 IL23A SULT4A1 CIB2 GRIA3 DGKI NOP14-AS1 DRD3 POU6F1 PHF20 ZNF304 CBL NUDT7 ESR2 ZBBX ANKRD10 GGT1 TM9SF2 RPS3A CCDC144A KLHL35 POM121L2 FSTL4
LOC100287483 TWNK DCC SHFL USP9Y ELL2 WNT8B EXOSC1 POF1B CD22 GLP2R RPGR DCUN1D1 NCR2 KCNA10 OR10H1 PPP2R1A GP2 MKRN3 GALR1 KDM6B BAP1 HSPA12A CDH7 ELOA2
FXR2 LOC730227 HLA-DRB4 RPL37 FAM13C ITGB4 RDH8 IL3 TAPT1 ZNF236 P2RX3 RBM17 UBR7 ZNF638 RBMXL2 KCNN4 MAPKAPK5-AS1 ADH1A SIRT7 SLC26A1 TRIM46 ADARB2 PVT1 PHKG1 GPR75
CACFD1 TPD52L2 FASLG PRDM5 TESPA1 FLJ20712 LHFPL2 HMGXB3 FGF22 RAP1GAP HCRTR1 TIGD6 HMGN2 SALL2 DNASE1L2 RRP12 BICD1 ZNF613 HSPA6 KLK2 HES2 ACR ZNF280B RPAP1 CANT1
ATP5F1D GAS8-AS1 TPGS2 SLC19A4P PCDHA2 RBMX2 NCOA2 CDKL2 ZNF460 APC2 SCUBE3 MKRN7P GPRASP3 AFF2 PDX1 USP22 TAOK2 EPB41L4A ZNRF4 PRKCA INE1 ALG12 MTUS2 KIAA0753 DOCK6
RPS6KA6 PKIG FBXO24 MADD SLC25A4 B3GALT1 BRDT SERPINA3 DMC1 HLCS HNF1A LOC100507630 SLC6A2 IBSP TCP10L GPATCH8 PIWIL1 RPS2P45 NEURL1 INTS3 DIAPH2-AS1 ZC3H7B DHCR7 ZNF174 MAPK4
CRHR1 IRGC ANKZF1 ACTG1 MCF2 RBFA CYP1A1 PDHA2 MAP3K13 PDE6G ZNF154 LY6G6E BTBD8 IGSF9B PRY SHC1 CAPZA1 DUX4L8 AP4E1 PSORS1C1 MTNR1A CYTH3 HTR7 ICA1 FOXD2
AVPR2 CMKLR1 CYP2U1 ADAMTS8 ONECUT2 RPL7 ULBP1 ZNF440 MTMR10 IGHG1 RNLS KDM4D YIPF4 CD5 EDA COPB1 MILR1 CFAP43 DHDDS LAMB3 KCNJ4 ZMYM4 TF AFF3 LSAMP
LIAS KCNJ13 BICDL1 MAP9 ADRA1A SLC12A4 GFRA2 SYDE1 METTL25B MPIG6B LZTS1 CTSE YY2 SUV39H1 NPY4R CHML CPT2 KRT3 UTP25 LGALS13 RAD51 ZNF764 TTTY15 PDE7B PRRG3
EGR2 JAK3 NGB PTCD2 GADD45G ZSCAN2 SCAND2P TTC38 TEX13A PMFBP1 TNNI3K MAPK8 FGF16 SNAPC3 SMG8 OR7E19P EFHC2 ZBTB7A ALOXE3 PIN1P1 NPY2R RPP25 GLP1R THRA DDR1-DT

Down-regulated or lower (300):
UVRAG DDX31 PISD ELOVL1 EEF2KMT ZNF771 DCTPP1 CCDC57 POU4F1 ART4 EPM2A F2RL3 MOS CPN1 DLD DIRAS2 ABCB4 HCG4B TAS2R7 SLC38A12 PITPNB TERF2IP NOP16 CYP19A1 TOGARAM1
CAPN11 EMC6 MTCL1 CTRC IFNA6 RFNG TMEM8B SH3GLB1 JPT2 NOP56 KLK15 SS18L1 PRLH PDE4DIP PREB FETUB LOC400084 FAM86C1P ILRUN GABRR2 WDR70 PICALM RPL32 ESRRG PCDHA5
CDC20 GCDH PDE6A DCLRE1B ZNF79 GFPT1 SLC6A5 CA5BP1 INCENP TROAP KCNAB3 CBARP TPSAB1 ENOX2 PPT2 TRMU INSRR N4BP2L1 PGAM1 RXRB DGKQ SLC43A3 PPP1R15A ARFIP2 HSPA8
PRPF4 GAN HMGXB4 EIF5 SDF4 C8A AGTR2 DSTYK ATMIN EXOC6B RPL7A SCNN1G PATZ1 PKD1 ACSF2 PSMA2 SLC35F2 TOX GBE1 MATN3 NCAPG2 AP5S1 RNF146 SZT2 HAUS7
GPR161 NSDHL RUNX3 DYRK1A SS18 MIP SCN11A CTRL GSTT2 IKZF2 PAX5 TCL6 SRP72 ZNRD2 CCDC86 PON1 RXFP3 CAMK2G PNLIP NACA COLEC10 PAX7 RNMT WWC3 TCERG1
DIP2C PLEKHH3 ZNF654 TNK2 FOXE3 FCN2 RBM5 CNTLN H1-1 NR2F6 ZW10 ADRB3 SSX7 TPSB2 RPL36A EEIG1 NEU3 GOSR2 KRT76 RPS10 POLI STK25 DTWD1 CA5A CEP57
CHEK2 HSD17B7 PRUNE1 CDKN2A GRM1 SLC26A6 DCTN1 CXCR5 APPBP2 TGFBRAP1 DHRS7B ZP2 LIMK2 OPRD1 NR1I3 HAP1 FABP2 HMGCS1 BSCL2 PLEKHG6 NUP62 INS DIS3 KAT7 SHBG
SMARCE1 TKTL1 TRAIP PAFAH1B1 AP1S2 ATP4B PPP2R5A BMP4 SF3A3 ANKS1A POU3F4 RPS27 CBLB PITX3 RAB23 NAT8B TREH SOX30 ATP6V0A2 H2AC15 RPA1 QTGAL BIRC5 NUP50 SLC25A17
UBE3C IFRD2 NFKB2 NUP160 HACD3 ZNF507 TAT PTPN1 BTN2A3P PRX ALDOA SUPT20H LAMA1 PFKFB1 KLHDC10 MEFV CCDC25 SRRD MINDY2 KCNN1 PCNA ITSN1 ZNF835 OVOL1 CD36
KDM1A API5 EXOSC2 NMUR1 FXN BET1 CREB1 FILIP1L RUNX1 CLCNKB TXNRD1 HIF1A ATP6V1D PPIP5K2 ATXN7L1 MKLN1 AP4M1 RPL10 CLIC4 ID2B CGGBP1 CLPS RPS13 SLC4A5 BTN3A1
GSPT1 PCBD1 DDO LCAT ITGB8 MTNR1B PAK4 SCCPDH SCYL3 CPSF1 TTC1 P4HB UBIAD1 PCNX1 POM121 PPIP5K1 FOLH1 EPN1 CPA2 GDAP2 SHANK1 PCDHB1 SOCS6 ENTPD2 APBB3
PRKAG2 PECAM1 CALCOCO2 NSFL1C SLN HERC3 EZH2 GPR39 HGFAC GSN-AS1 IAPP JPH2 DKFZP586I1420 HUWE1 DOCK10 PFDN1 GRM2 FPGS RPS20 RPLP1 OR7E24 ZNF696 SEC63 HMG20B THOC5
